# EVI2B

Organism: Homo sapiens
Source: Harmonizome dataset LINCS L1000 CMAP CRISPR Knockout Consensus Signatures
Set type: gene perturbation
Association: gene-gene associations by differential expression of gene A following perturbation of gene B
Measurement: gene expression by L1000 assay

ecotropic viral integration site 2B (NCBI Entrez Gene Database, 2124)

Increased expression (248):
SRC, TMEM158, RPS4Y1, JCHAIN, CXCL9, ABCC4, APOD, PDGFC, CXCL11, AKR1C3, CNN3, NIBAN1, TPSAB1, CXCL13, IDO1, MSMB, GNA11, CXCL10, ACP3, COL4A5, NTS, HNMT, IGFBP1, NEFH, KLK2,
CLGN, SVIL, SERPINE2, RPS5, PRDX4, KLK3, CHKB, ELOVL5, COCH, LTF, NPY, GJA1, CCL5, SLC37A4, SH3BGRL, OGFOD3, AKAP7, TSPAN7, SAR1B, STEAP1, TRIB2, ITGB3BP, NKX3-1, NXT2, CD38,
SERPINF1, PLD3, AKR7A2, NBL1, CHN2, TXNDC9, CEBPA, CSRP3, COL4A6, TMEM106B, CD40, XCL1, CHAC1, MAGED1, ANPEP, MRPL12, DES, GLUD1, KYNU, PRKCA, RRAGA, PLPP3, SPRED2, ARMCX6, APOC1,
TNFSF10, MICAL2, GALC, PPP3CB, A2M, ACSL4, ADO, PMP22, DEPP1, JAG1, PAGE4, ITGAE, NRGN, DNAJA3, AMH, RERE, SPEN, PLAT, MYBPC1, CHST2, NR0B1, G6PD, GCLC, APOBEC3G, HBD,
TBC1D31, KRT15, HS2ST1, DYNC1I1, HOXB2, NUSAP1, EXTL2, MAD2L1, NUDT11, RPA3, ARL4A, CDKN3, ADAMDEC1, LGALS2, NCKAP1, GBP1, RANBP1, DPYD, SNAP25, RACGAP1, ST18, CLIP3, CCL19, OLFM4, ZWINT,
SCN3A, GGA1, C1orf115, ALDH1A2, CHN1, UTP18, ALG6, COL6A2, ZNF532, BASP1, CX3CR1, EIF3L, TFPI, PPP3CA, GZMA, SLC38A10, RSAD1, KDELR2, APOBEC3B, SFN, TFEC, MINPP1, CSTA, NOTCH2, KRT5,
DCXR, MAOA, PLPP1, RARRES1, CKS1B, DPM3, RPL10A, PIR, CD86, IDH1, SSX2IP, RXRA, SLCO1B3, MAGEB2, ACACA, COL15A1, PSPH, LGALS3, KCNMB1, TGM2, NID2, RPS6KC1, SGMS1, MCM6, SYNM,
AKR1B1, CD8A, BNIP3, RGS2, IFNG, SSX1, EMP3, PTTG1, BCAS3, MACROH2A2, CCNF, NCAPD3, CKM, VEGFC, G3BP2, EML3, ZBTB18, TSPAN6, ODC1, MARCHF1, PAPSS1, CCNB2, SEC24A, SDHAF3, SNAI2,
IGSF6, BMI1, TGFB1, S100A4, COL1A2, MS4A6A, CD2, NSL1, EPS8, GSAP, EFHD2, METAP1, HSD17B12, CYBRD1, RIN2, CTH, APOC2, SELENOF, HMGXB4, KRT17, H2AX, HDAC9, RNF19B, COPS4, HLTF,
LTBP2, PKIG, ZBTB16, AZF1, SUB1, PHKA1, CDKN2C, GOLPH3L, RNASE6, HIC2, AURKA, THAP12, TMEM38B, SCLY, CLCN3, LST1, NR2F1, FASN, KCNMA1, SMARCA4, THAP7, TNFAIP2, ANKMY2

Decreased expression (250):
KLF6, SSBP2, AUTS2, ACKR3, SCNN1A, MFAP5, MGLL, NFATC3, CCN2, FAIM, RETREG1, MAP7, HSPB1, CRABP2, SLC39A8, THBS2, RAB11FIP1, NPIPB3, CCNA2, NEBL, FLRT3, BLNK, KLF7, CLTB, CLIC5,
CXCL2, PROM1, TUBB2B, LRRFIP1, CXCL14, HOXC6, CARMIL1, INHBA, HSPA1A, PXDN, RGCC, CYB5R2, KLK10, ANXA3, CRABP1, ATF3, MECOM, STK10, RET, CDV3, ZNF165, PDZD2, BAX, GUSBP3, ABLIM1,
SERPINA5, TPM4, RFTN1, CXCL8, GAB2, ESR1, QPRT, ZDHHC11, SFTPB, PELI1, CYP4B1, BMP2, GAL, CXCL12, ZMAT3, SLPI, INSR, ASS1, SORL1, MKNK2, SCGB2A1, TCIM, ACAA1, AK1, MCL1,
MYO6, TPPP3, MMP3, TAC1, KCNJ15, F2RL1, MARCO, CEACAM5, PLLP, EPCAM, HBEGF, ZNF721, DDR2, AKAP8, ZNF160, OPHN1, S100A8, CLDN3, U2AF1, LCP1, CDKN1A, HSPB8, CPT1A, AOPEP, FBLN5,
TSC22D2, EXPH5, TACSTD2, XIC, ASCL1, ESRP1, TFF1, RARRES2, DRAM1, MYBL2, AURKB, ITM2C, CALCA, MAB21L2, SRPX2, FGFR1, LIMCH1, SPRR1B, EMP2, PTPRN2, WIPI1, EZR, SLC12A2, RRAGD, GREM1,
LCN2, FOLR1, RASSF2, RAB25, BMP7, TREM1, COL10A1, L1CAM, SGCE, CRK, DACH1, SLC2A10, TMEM176B, SCD5, CA12, EEF1A2, TTC39A, COX4I1, MVP, KRT23, TWIST1, DLST, HNRNPAB, CFI, CTSC,
TCP1, CARHSP1, SOBP, FBXW12, ESRP2, PAPSS2, KCNK12, OGDHL, C3orf52, IFRD2, EMX2, MYO1B, CD55, ECM1, IL32, MEG3, PEG3, MCM2, ADGRE5, CUX1, C5AR1, EIF5A, RUFY2, MIR22HG, NOLC1,
TMEM45A, FILIP1L, PODXL, PEBP1, ARID4A, ZNF83, KLK6, HSPD1, SPRR3, GALNT6, ANO1, ASPN, MAPKAPK2, S100A14, SYBU, TFF3, TMCC1, SNX7, ZYX, RHCG, TSPAN1, CRYAB, HSPA5, ANXA9, BAALC,
CYFIP2, ETNPPL, LMCD1, PDZK1IP1, SLC31A2, TNIP1, HYAL1, FCN3, TRPS1, SERPINB1, FMOD, S100P, BCAS1, HSP90AA1, SEL1L3, SCAMP1, EIF4EBP1, FGF9, ARPC1B, RPS6KA2, HBB, PNN, PRSS8, SPRR1A, PALLD,
SRSF5, NFKBIA, STAT5B, LPCAT1, MAPRE2, AKIRIN1, NKX2-1, ZC2HC1A, RAB17, DST, HMOX1, PFKFB3, IMPA2, MAP1LC3B, THBS4, ZNF611, RNPS1, CDS1, DDX21, CEACAM6, PRR11, DENND3, PDIA3, CHRNA3, SEMA3B

Link: https://ncbi.nlm.nih.gov/gene/2124
